Organism: Homo sapiens
Source: Enrichr library LINCS L1000 Chem Pert
Set type: genes differentially expressed after treatment with a drug or compound
Resource: https://clue.io/

Up-regulated or higher (124):
EREG, EVI2A, SLC47A1, FKBP14, TGFB3, ASS1, CBS, GLS, C2, SHMT2, SOX4, C1RL, TNFRSF21, BRD4, CFLAR, ENOSF1, PCSK6, GRB7, ARL4C, GAB2, EDNRA, CCL13, NPTX2, NXN, MS4A4A,
NUPR1, AREG, MYO1B, SLC7A8, SEMA6A, MFAP5, EVI2B, KLK10, TLE1, IL6R, LAMP3, TPD52L1, DENND1B, AGAP1, CFB, SYNE3, S100A8, CLIC2, TSKU, FZD5, PTP4A3, FCGR2B, XPOT, FGFR2, ENPEP,
COXFA4L2, MMP13, ODC1, CCL18, ZC3H15, RPL31, CLIC5, KCNJ15, TRIB3, GPR37, F13A1, CXADR, CHPF, FAP, IVNS1ABP, HPGD, FCGR2C, LOC728855, RETREG1, PPIB, KRT8, CLEC2B, TFAP2A, MAF, BRD2,
RYBP, CADM1, EHF, MYO5C, TNNT1, TRPS1, HSPA6, CD209, CDCP1, ZNF91, TWIST1, CPVL, ASPN, CA12, EGFL6, IDO1, ATM, ENPP2, CCNB1IP1, SLC39A8, EMX2, RAB38, CYP2A6, N4BP2L2, CLEC10A,
CRABP1, GUCY1A1, ALDH8A1, PDZD2, CA2, TDO2, ACP5, RSL1D1, ASNS, SLC38A1, NFIL3, RXYLT1, VSIG4, SDC1, XIST, H2BC12, H2BC5, C1orf116, SERP1, HSPD1, RGCC, PMAIP1, TPBG, FZD7

Down-regulated or lower (105):
EFEMP1 DKK1 RRM2 MGP CENPU IL6ST STMN1 GADD45B HMGCS1 CCNA2 MYLK SPTBN1 SRGN IGHD PEX11A IGL LTBP2 UCHL1 ILK COL5A2 GSTM3 TMEM255A TUBB4B TM4SF1 CRIM1
AKAP12 S100P CALML5 LAMA3 CRISP3 NME4 LYZ FLNA HBB NEDD9 TACSTD2 RTN1 CNN3 TMEM47 OXTR CCN1 FSTL1 MCM2 MCAM KRT7 NMT2 ZEB1 MX1 MARCKS PRKCA
DEPP1 S100A7 RFTN1 CXCL12 LMOD1 COL4A2 TMEM50A CRYAB SMAD3 CSGALNACT1 TPM1 SLC16A3 PRSS23 ATP1B1 PTTG1IP CCN2 UGDH WDR1 MAFF APOD IGFBP7 TAGLN IGKC VCL MGLL
JPT1 BNIP3L SNAP25 COL5A1 THBS1 GSN APLP2 NPTN OLFM1 TPM2 MARCKSL1 PKIA SPARC ACTN1 CEACAM6 REEP1 MCM5 CDH2 PRC1 CDC42 TIMP4 SERPINE1 SPP1 IGFBP3 S100A11
BIRC3 TCN1 HES1 DLC1 RGS4

Gene list: LJP006 HS578T 24H-KIN001-043-10
